DLGAP4
Homo sapiens, Harmonizome dataset CM4AI KOLF21J CRISPRi Gene Perturbation Atlas

discs, large (Drosophila) homolog-associated protein 4. The product of this gene is a membrane-associated guanylate kinase found at the postsynaptic density in neuronal cells. It is a signaling molecule that can interact with potassium channels and receptors, as well as other signaling molecules. The protein encoded by this gene can interact with PSD-95 through its guanylate kinase domain and may be involved in clustering PSD-95 in the postsynaptic density region. The encoded protein is one of at least four similar proteins that have been found. Alternatively spliced transcript variants encoding different isoforms have been found for this gene. [provided by RefSeq, Jul 2008] (NCBI Entrez Gene Database, 22839)

Set type: gene perturbation
Association: gene-gene perturbation associations by differential expression of gene A following perturbation of gene B
Measurement: gene expression by RNA-seq

Increased expression (269):
KCNJ15, MRAP, PRSS36, MYT1L, LTB4R, DHRS2, WAS, TNFAIP3, C5orf58, IRF4, RPS21-DT, ANPEP, PON3, ERICH5, RAD21L1, TMEM213, GIPR, CERS3, CSGALNACT1, ASB2, WNT5A, CBLIF, KCNA3, KCNA2, AHRR,
STYK1, FSCN3, RLN1, NMBR, KCNAB1, TNFSF15, TNFRSF11B, LCN12, VSTM2A, TBX15, HYAL1, OR2A42, SRGN, ADAMTS15, GFRA3, CRIP1, PCDHB9, HGF, HES4, OSGIN1, MGAM2, OR10A3, PTGER2, OLIG1, TAL2,
RPL3L, VAMP5, F7, CLCN1, BNC1, THRSP, CCL5, DMRTC1B, PROP1, FSCN2, EFNB1, C6orf58, USP50, OR2AG1, SAPCD1, AHNAK2, PAX3, CYP4F12, FGL2, HNF1B, SDR16C5, GATA2, THPO, CHRD, C1orf87,
ACOT1, OR5H1, IMPG2, ELAVL4, CPNE5, AXDND1, ANKHD1, HLA-DRA, WNT9B, TAS1R1, ABHD15, SYT15, GJD2, C6orf118, C1QTNF1, IAPP, HAPLN2, S1PR1, ERAS, PLCXD3, QRICH2, ZNF491, NIPSNAP3B, ADGRE3, NPPC,
KNG1, MLN, CABP4, NCMAP, NXPH3, USP26, SLC6A7, DNAJC5B, RAET1G, CFHR3, TPBGL, GPR75, SIX1, LDHD, CD6, LY6H, MYPN, TXLNB, TRIM17, PLK5, CPHXL, SCX, SPATA31H1, CYS1, TBXA2R,
ODF1, ENTPD8, APBB1IP, SLC2A2, RASGRP3, PLEKHN1, GOLGA6D, CCDC74B, CLRN1, CCDC152, IHO1, SLA2, RHEX, PRRT1B, DYDC1, RBFOX1, CST7, ARR3, RETNLB, COMP, SPMIP11, CDH22, CSF1R, TYR, POU4F1,
PLA2G2A, ALOX12B, CLEC18A, CXorf58, FCER1G, CHST5, PLCD4, DAPL1, CYP4X1, PDZRN4, SLC31A2, C20orf144, ACKR5, SPATA31G1, MESP1, ITGB2, CD200R1, RASL11A, B4GALNT2, SCGB1A1, FNDC11, ELFN2, ITIH2, PRR29, SPINK4,
EMCN, DDX53, BTBD19, HRG, C16orf54, IRX5, OTX1, RNF39, CCDC198, SPHK1, SYCE3, GOLGA6L7, LRRC61, MUC20, TBATA, ACOT12, PGBD4, ZFP92, CPLX1, IRAG2, MINAR1, VWC2L, CBFA2T3, FITM1, EPO,
MC5R, IER5L, SPACDR, ATP5MGL, CASS4, DHFR2, HGFAC, APOL3, TEKTIP1, TRPM8, AOC1, LANCL3, DNAH1, RTL5, MSANTD1, AGBL4, PTPN7, REEP6, CD86, TRPM4, GP1BA, TECPR1, MSS51, SPATA20, IGSF21,
TRIB1, TACC3, CHST2, ZZZ3, SOX4, SHF, HMG20B, RFX1, SNX9, HNRNPA1L3, GRHL1, PLK1, SCART1, HNRNPD, FAM135A, OTUD3, SPTBN1, NFATC4, TACC2, NFE2L2, PKD1, TRIB3, SACK1F, DHFR, CRTC1,
LOC122455342, ERI3, MIGA1, NCAPH, DMD, HAS3, SLC38A10, ABCB6, HTATIP2, WIPI1, PSEN2, FBXO27, TBL1X, TTC7B, IKZF4, SMIM7, AS3MT, TDRD3, TMCC3

Decreased expression (106):
- ZC3H4 (zinc finger CCCH-type containing 4)
- RETSAT (retinol saturase)
- N4BP2L1 (NEDD4 binding protein 2 like 1)
- TRPC6 (transient receptor potential cation channel subfamily C member 6)
- ARHGEF33 (Rho guanine nucleotide exchange factor 33)
- ZFP3 (ZFP3 zinc finger protein)
- CEACAM19 (CEA cell adhesion molecule 19)
- NPIPB15 (nuclear pore complex interacting protein family member B15)
- DDTL (D-dopachrome tautomerase like)
- ANKRD13D (ankyrin repeat domain 13D)
- CNGA4 (cyclic nucleotide gated channel subunit alpha 4)
- ABCD3 (ATP binding cassette subfamily D member 3)
- HAP1 (huntingtin associated protein 1)
- ZNF99 (zinc finger protein 99)
- TTC21A (tetratricopeptide repeat domain 21A)
- PTGER3 (prostaglandin E receptor 3)
- NPIPA2 (nuclear pore complex interacting protein family member A2)
- UPK3A (uroplakin 3A)
- AIP (AHR interacting HSP90 co-chaperone)
- ABCA2 (ATP binding cassette subfamily A member 2)
- OR6A2 (olfactory receptor family 6 subfamily A member 2)
- PROKR1 (prokineticin receptor 1)
- AQP5 (aquaporin 5)
- EVA1B (eva-1 homolog B)
- LRRC20 (leucine rich repeat containing 20)
- KLC3 (kinesin light chain 3)
- PLAU (plasminogen activator, urokinase)
- ADGRD2 (adhesion G protein-coupled receptor D2)
- OR4D1 (olfactory receptor family 4 subfamily D member 1)
- CD247 (CD247 molecule)
- RBM20 (RNA binding motif protein 20)
- TMSB15C (thymosin beta 15C)
- ELAC2 (elaC ribonuclease Z 2)
- ZNF112 (zinc finger protein 112)
- CYP3A5 (cytochrome P450 family 3 subfamily A member 5)
- RADX (RPA1 related single stranded DNA binding protein, X-linked)
- ITPRID1 (ITPR interacting domain containing 1)
- AKNAD1 (AKNA domain containing 1)
- CCDC194 (coiled-coil domain containing 194)
- HBQ1 (hemoglobin subunit theta 1)
- PLCL1 (phospholipase C like 1 (inactive))
- CRYBA4 (crystallin beta A4)
- LNPK (lunapark, ER junction formation factor)
- H3C11 (H3 clustered histone 11)
- ENOX1 (ecto-NOX disulfide-thiol exchanger 1)
- GAMT (guanidinoacetate N-methyltransferase)
- ZNF805 (zinc finger protein 805)
- CRIPTO3 (cripto, EGF-CFC family member 3)
- SRSF6 (serine and arginine rich splicing factor 6)
- STK11 (serine/threonine kinase 11)
- ZNF610 (zinc finger protein 610)
- LTBR (lymphotoxin beta receptor)
- TEN1 (TEN1 subunit of CST complex)
- WDR89 (WD repeat domain 89)
- IL7 (interleukin 7)
- EXD1 (exonuclease 3'-5' domain containing 1)
- ACTRT3 (actin related protein T3)
- ZNF157 (zinc finger protein 157)
- CYTIP (cytohesin 1 interacting protein)
- TRAF1 (TNF receptor associated factor 1)
- CIRSR (corepressor of RBPJ and splicing regulator)
- KYAT3 (kynurenine aminotransferase 3)
- ZNF22 (zinc finger protein 22)
- COL5A1 (collagen type V alpha 1 chain)
- PCDHA12 (protocadherin alpha 12)
- GLP1R (glucagon like peptide 1 receptor)
- ZNF808 (zinc finger protein 808)
- PRMT2IP (PRMT2 interacting protein)
- CHST8 (carbohydrate sulfotransferase 8)
- SPINT2 (serine peptidase inhibitor, Kunitz type 2)
- UBXN7 (UBX domain protein 7)
- SLC25A33 (solute carrier family 25 member 33)
- ZNF875 (zinc finger protein 875)
- FZD7 (frizzled class receptor 7)
- MDH2 (malate dehydrogenase 2)
- SSR3 (signal sequence receptor subunit 3)
- SLC2A13 (solute carrier family 2 member 13)
- EID1 (EP300 interacting inhibitor of differentiation 1)
- AK8 (adenylate kinase 8)
- SPDYE18 (speedy/RINGO cell cycle regulator family member E18)
- TLE2 (TLE family member 2, transcriptional corepressor)
- TAOK1 (TAO kinase 1)
- BOLA2B (bolA family member 2B)
- CMYA5 (cardiomyopathy associated 5)
- HDAC11 (histone deacetylase 11)
- NIF3L1 (NGG1 interacting factor 3 like 1)
- SLCO6A1 (solute carrier organic anion transporter family member 6A1)
- CXCL6 (C-X-C motif chemokine ligand 6)
- WIZ (WIZ zinc finger)
- LEO1 (LEO1 component of Paf1/RNA polymerase II complex)
- PTEN (phosphatase and tensin homolog)
- FBXO6 (F-box protein 6)
- SEPTIN7 (septin 7)
- STUB1 (STIP1 homology and U-box containing protein 1)
- ZNF182 (zinc finger protein 182)
- XYLB (xylulokinase)
- ZNF737 (zinc finger protein 737)
- FBXW10B (F-box and WD repeat domain containing 10B)
- PATJ (PATJ crumbs cell polarity complex component)
- PARM1 (prostate androgen-regulated mucin-like protein 1)
- NOP9 (NOP9 nucleolar protein)
- BLACAT1 (BLACAT1 overlapping LEMD1 locus)
- TRAFD1 (TRAF-type zinc finger domain containing 1)
- AFDN (afadin, adherens junction formation factor)
- CBS (cystathionine beta-synthase)
- MAPKAPK5 (MAPK activated protein kinase 5)
